LJP006 SKBR3 24H-afatinib-0.12
Homo sapiens, Enrichr library LINCS L1000 Chem Pert

Set type: genes differentially expressed after treatment with a drug or compound
Resource: https://clue.io/

Up-regulated or higher (73):
AGR2 BASP1 BCL2L1 BIK BTG1 CADM1 CAPN1 CCNG2 CD55 CD9 CDKN1C CEACAM6 CES1 CITED2 COMT CPD CPM CTSB CTSC DDR1 DEPTOR EIF3D ELF3 EPCAM ERBB3
ESR1 FUCA1 FXYD3 GALNT7 GDF15 GRB7 GUSBP3 HBP1 HEBP1 IFITM1 IRS2 KAT6B KLHDC2 KRT19 MGLL MINDY1 MLPH MME MVP NCALD ORAI3 P4HTM PCMTD2 PDCD4 PLCB4
PPL PPM1A RTN2 SAT1 SCNN1A SECISBP2L SELENOP SMPDL3A SPDEF SYBU TARP TFF3 TFPI2 TNFSF10 TOX3 TPD52 TSC22D3 TXNIP WDTC1 WFDC2 WWOX XBP1 ZKSCAN1

Down-regulated or lower (86):
- ABAT (4-aminobutyrate aminotransferase)
- ADGRG6 (adhesion G protein-coupled receptor G6)
- AEBP1 (AE binding protein 1)
- AGT (angiotensinogen)
- AKR1B10 (aldo-keto reductase family 1 member B10)
- ANP32E (acidic nuclear phosphoprotein 32 family member E)
- ANXA10 (annexin A10)
- ASF1B (anti-silencing function 1B histone chaperone)
- ATAD2 (ATPase family AAA domain containing 2)
- BBOX1 (gamma-butyrobetaine hydroxylase 1)
- BGN (biglycan)
- BIRC5 (baculoviral IAP repeat containing 5)
- CCNA2 (cyclin A2)
- CCNF (cyclin F)
- CDC20 (cell division cycle 20)
- CDC25A (cell division cycle 25A)
- CDC42 (cell division cycle 42)
- CDC6 (cell division cycle 6)
- CDCA3 (cell division cycle associated 3)
- CDK1 (cyclin dependent kinase 1)
- CDKN3 (cyclin dependent kinase inhibitor 3)
- CENPA (centromere protein A)
- CEP55 (centrosomal protein 55)
- CKAP4 (cytoskeleton associated protein 4)
- CKS2 (CDC28 protein kinase regulatory subunit 2)
- CMC2 (C-X9-C motif containing 2)
- COL6A2 (collagen type VI alpha 2 chain)
- COTL1 (coactosin like F-actin binding protein 1)
- DHCR7 (7-dehydrocholesterol reductase)
- DKK1 (dickkopf Wnt signaling pathway inhibitor 1)
- DLGAP5 (DLG associated protein 5)
- ELOVL6 (ELOVL fatty acid elongase 6)
- EMP3 (epithelial membrane protein 3 (MAM blood group))
- FABP7 (fatty acid binding protein 7)
- FCER1A (Fc epsilon receptor Ia)
- FGFR3 (fibroblast growth factor receptor 3)
- FRZB (frizzled related protein)
- GBP1 (guanylate binding protein 1)
- GPX3 (glutathione peroxidase 3)
- H4C3 (H4 clustered histone 3)
- HMGCS1 (3-hydroxy-3-methylglutaryl-CoA synthase 1)
- HOXA5 (homeobox A5)
- ID3 (inhibitor of DNA binding 3)
- IFRD2 (interferon related developmental regulator 2)
- IL1R2 (interleukin 1 receptor type 2)
- IL1RN (interleukin 1 receptor antagonist)
- KRT14 (keratin 14)
- KRT16 (keratin 16)
- KRT17 (keratin 17)
- KRT5 (keratin 5)
- KRT6B (keratin 6B)
- MCM10 (minichromosome maintenance 10 replication initiation factor)
- MCM4 (minichromosome maintenance complex component 4)
- MELK (maternal embryonic leucine zipper kinase)
- MKI67 (marker of proliferation Ki-67)
- MSMO1 (methylsterol monooxygenase 1)
- MYBL2 (MYB proto-oncogene like 2)
- NCAPG (non-SMC condensin I complex subunit G)
- NCAPH (non-SMC condensin I complex subunit H)
- ODC1 (ornithine decarboxylase 1)
- PBK (PDZ binding kinase)
- PI3 (peptidase inhibitor 3)
- PLA2G2A (phospholipase A2 group IIA)
- PLK1 (polo like kinase 1)
- PNP (purine nucleoside phosphorylase)
- POSTN (periostin)
- PRMT1 (protein arginine methyltransferase 1)
- RRM2 (ribonucleotide reductase regulatory subunit M2)
- S100A7 (S100 calcium binding protein A7)
- SACS (sacsin molecular chaperone)
- SIVA1 (SIVA1 apoptosis inducing factor)
- SLC39A14 (solute carrier family 39 member 14)
- SLPI (secretory leukocyte peptidase inhibitor)
- SPC25 (SPC25 component of NDC80 kinetochore complex)
- TACC3 (transforming acidic coiled-coil containing protein 3)
- TLR4 (toll like receptor 4)
- TMEM38B (transmembrane protein 38B)
- TMEM45A (transmembrane protein 45A)
- TMEM97 (transmembrane protein 97)
- TNFAIP6 (TNF alpha induced protein 6)
- TRIP13 (thyroid hormone receptor interactor 13)
- TUBB2A (tubulin beta 2A class IIa)
- UBE2C (ubiquitin conjugating enzyme E2 C)
- UBE2S (ubiquitin conjugating enzyme E2 S)
- UCHL3 (ubiquitin C-terminal hydrolase L3)
- ZEB1 (zinc finger E-box binding homeobox 1)
